Organism: Mus musculus
Source: Enrichr library HDSigDB Mouse 2021
Set type: gene signatures collected for Huntington's disease research
Resource: https://www.hdinhd.org/

Genes (638):
Pmp22, Capza2, Rxrg, Lamtor1, Elob, Eln, Myo1b, Fbxo9, Plekhb1, Mmab, Gid4, Slc43a3, Pmepa1, Lmcd1, Taf12, Comt, Meg3, Ubl3, Cul4b, S100a4, Pygl, Wnt4, B3galnt2, Egln1, Pdcd6ip,
Pi16, Ddt, Mrpl28, Exoc7, Top1, Ninj1, Acsl1, Itm2c, Rpia, Cast, Sytl2, Abcc9, Sfxn4, Smoc2, Calm3, Gpr155, Got2, Glul, Kcnj8, Ptgis, Apmap, Tomm20, Ahnak, Sec61b, Coq8a,
Rala, Farsb, Asph, Desi2, Anxa6, Uvrag, Pkp2, Tmem100, Cox8a, Rhou, Psme3, Nnt, Myoz1, Nutf2, Tsr2, Dbi, Mrps35, H2ac19, Mta1, Arhgap6, Phykpl, Clns1a, Prodh, Lamp2, Sms,
Ak4, Pik3r1, Eepd1, Pex3, Tmem109, Fads1, St3gal2, Aamdc, Gemin7, Slc38a4, Cbfb, Map3k6, Cyb5r3, Bpnt2, Gna13, Arpc5, C2cd2, Xpo7, Aldh2, Oxr1, Epb41l2, Dhrs11, Spg21, Mettl5, Ezh1,
Pter, Huwe1, Phka1, Ube2d1, Pla2g12a, Prdm4, Plin4, Lrg1, Idh2, Fn3k, Acsm3, Btg3, Kyat3, Cct6a, Ube2n, Acot10, Phyh, Rab34, Atp1b2, Pdlim7, Sult1a1, Mrpl52, Aldh1l1, Slc24a3, Phldb1,
H3c13, Aspn, Pno1, Serhl, Tango2, Ibtk, Gpt2, Sh3bgrl3, Xrcc5, Phyhd1, Lgals3, Ssx2ip, Coasy, Utp6, Mlec, Stx2, Slc37a4, Lgalsl2, Mc2r, Atp1b1, Postn, Cst3, Nudt7, Eif2s2, Dusp7,
Pla2g6, Aimp2, Pxmp2, Cks1b, Acyp1, Slc1a5, Mvb12b, Kcnab1, Apcdd1, Ramp2, Hacd1, Rbp4, Fah, Mpp3, Sptan1, Ttc1, Ubqln1, Rhobtb2, Ank3, Tnfaip2, H2ac20, Slco3a1, Hikeshi, Sorbs1, Smtnl1,
Spock2, Fndc1, Clic4, St3gal5, Ppp1cc, Ddx46, Slc41a1, Cacybp, Foxo1, Ormdl3, Ucp2, Pcbd2, Satb1, Tmem176b, Gys2, Fip1l1, Cdc50a, Tmcc2, Sdf4, Tafa5, Calm1, Dym, Cap2, Egln2, Tdrp,
Acacb, Slc38a3, Lrp1, S100a10, Vim, Sfxn3, Htra1, Dynll2, Crip1, Ugt1a1, Mgme1, Pgp, Usp19, Dnase1l1, Fundc1, Smyd1, Mapk14, Tfb2m, Lclat1, Bzw1, Map2k3, Dnajb1, Camk2g, Cdc42, Tns2,
Mllt3, Fermt2, Map2k6, Pitpnm1, Rnf11, Glud1, Tpr, Ghr, Ywhab, Sir2l1, Nap1l1, Myh3, Ccng1, Tmed2, Nhp2, Ugt1a9, Actc1, Dbndd2, Gaa, Dap3, Ankrd13a, Dgat2, Amd1, Herpud1, Alas1,
Ahcyl1, Echs1, Tlcd4, Dnaja1, Kpna1, Tpd52, Cttn, Mgst2, Tceal9, Cemip2, Reep5, Gnmt, Sfxn1, Nudt16, Anxa4, Kcnq5, Kmt2a, Phb2, Akirin1, Fastkd2, Acaa2, Crkl, Irf2, Dedd, Bcat2,
Bckdha, Ulk2, Myh6, Rfc4, Sh2b2, Znhit3, Prdx2, Mgll, As3mt, Smarcd2, Cyb5b, Cntnap2, Idh1, Ak2, Arpp19, Fhod3, Cacna1s, Cd68, Rpp30, Ankrd2, Rps6ka3, Fuca2, Acss2, Wbp1, Trmt112,
Actr10, Bgn, Igfbp5, Parp6, Tubgcp4, Plaat1, Pde4b, Exosc7, Jpt1, Laptm4b, Eloc, Pck1, Fxyd6, Cib2, Nt5dc3, Pdrg1, Drap1, Tmx2, Dglucy, Dcph1, Slc25a5, Enpp2, Hspa4, Ehbp1l1, Casq2,
Col15a1, Hipk1, Nrep, Slc25a10, Calm2, Capn3, Glo1, Hsph1, Tirap, Gpt, Tnnc1, Mrpl41, Sln, Abcg2, Mospd1, Pex16, Nomo1, P4ha1, Smox, Slc2a1, Cidec, Hibadh, Orc3, Rabgef1, Abcc1,
Rhoa, Acot1, Six2, Dop1b, Calml4, Gstm7, Larp1, Cops7a, Pitpna, Mat2a, Sema7a, Anxa11, Sub1, Clmn, Clta, Lrrfip1, Chpt1, Mid1ip1, Cmpk1, Prkce, Sh3glb1, Rab28, Cuedc1, Itpr1, Coro1b,
Acvr2a, Cebpa, Rasd2, Gstk1, Arrb1, Tnxb, Asns, Tmem185a, Tns1, Pole4, Apoc1, Kazald1, Kcnc4, H2az1, Osbpl1a, Alg14, Gdap1, Tagln2, Psat1, Golph3, Tst, Styx, Gstz1, Odf2, Adgrg1,
Arfgef1, Nat9, Gm2a, Catsper2, Ifngr2, Prxl2b, Pak1, Nudt2, Dcun1d1, Cluh, Tmem209, Mgst3, Pnn, Kmt5a, Asb14, Sin3b, Arfgap2, Larp1b, Orm1, Eif2d, Pdcd2l, Prdx4, Ube2g1, Ccz1, Phkb,
Ccnd2, Cmbl, Bscl2, Frzb, Adm, Usp4, Tnfrsf1a, Lipe, Prg4, Pgm1, Vegfd, Armc5, Rrm2b, Cox6a1, Pomk, Gsta13, Snrpn, Ccdc50, Cacng1, Eps15, Pmm1, Tmem141, Cibar1, Exoc6, Galt,
Fxyd5, Dap, Lpl, Prkd1, Spast, Iftap, Cxcl14, Myh7, Gys1, Ppp1r14c, Exoc4, Slc25a37, Ptp4a2, Inpp5k, Fibin, Abhd5, Clcn1, Igf2, Eef1e1, Atad3a, Gpcpd1, Hras, Ppp2ca, Naa15, Vps37a,
Slc25a35, Prmt3, Atp1a2, Ccdc88c, Ccdc43, Map4k3, Aacs, Tgm2, Cope, Ndufaf5, Hspb1, Rnf128, Ank1, Rnf126, Wwp1, Limd2, Vps41, Gpx8, Qser1, Ccn3, Cnih1, Ltn1, Vamp7, Cpe, Alg2,
Fam3c, Ola1, Stau2, Mrap, Rtp4, Tab2, Psmc5, Evc, Tpm3, Xpr1, Ccne2, Phka2, Hpd, Mtap, Mtch2, Morf4l2, Anapc5, Otud6b, Acta2, Idh3b, Gde1, Gucd1, Nfyb, Gtf3c6, Trip12,
Dhrs4, Hacd2, Tnnt1, Lbx1, Fen1, Atox1, Dkk3, Nrap, Rbck1, Mtrex, Nudt4, Tubb4b, Snx5, Vapb, Vipas39, Smarcd3, Mllt11, Celf2, Hsd17b12, Ivd, Usp14, Nedd4, Nkain1, Selenbp1, Pnpla2,
Asb4, Rbfox1, Bcar3, Eef1akmt1, Deptor, Kctd9, Pde8a, Egln3, Enc1, Adig, Timp4, Adgrl4, Sec61a2, Idnk, Reep1, Kpna3, Lmna, Prr13, Csnk2a1, Cyth1, Phospho2, Otub2, Tecr, Nnmt, Slc1a3,
Aqp4, Hspb7, Dgat1, Hus1, Myl12b, Cdo1, Rprd1a, Inca1, Atg12, Gbp2b, Rsrp1, Atp2a2, Slc20a1, Stat5b, Apex1, Cidea, Lmod2, Macir, Cacfd1, Ksr1, Flnc, Sppl2a, Dusp13, Higd1a, Tspan8,
Igfbp4, F2r, Adi1, Znrf2, Mmp2, Acp5, Gramd1a, Il12a, Dusp3, Pdlim1, Ripor1, Fez2, Ifitm2, Smarca1, Rab11fip5, Parm1, Retn, Pabpc4, Sil1, Med7, E2f8, Serbp1, Ddit4l, Macrod2, Blzf1,
Ugt1a5, Mvd, Pla2g7, Snurf, Ufc1, Ctdspl, Sdhaf1, Mybph, Samd8, Cul3, Rabep1, Mpzl2, Tgfbi

Gene set: Expression In Quadriceps Muscle Of Clcn1 Null Myotonic Dystrophy Mice (MOE430A Array) GSE14691
Study: GSE14691
